Set: BB-83-OX58_0.1uM
Species: Homo sapiens
Database: Harmonizome dataset NIBR DRUG-seq U2OS MoA Box Gene Expression Profiles
Description: Dose=0.1uM (Novartis)
Set type: drug perturbation
Association: gene-drug perturbation associations by differential expression of gene following drug perturbation
Measurement: gene expression by RNA-seq

Increased expression (71):
RPS14 RPS15 COX8A RPS16 RPS27 SAA4 RPL18 NDUFB10 ROMO1 RPL18A POLR2E ZNF90 ALKBH7 NDUFA9 MYL12B RPL37A RPS5 ATOX1 MLF2 COX6B1 COX5B RPLP2 UQCR11 NDUFA13 LAMTOR4
UBB NDUFA3 KRT17 ANAPC11 HSD17B10 SNRPB RPS29 BUD31 FAAP20 HMGA1 VPS28 NDUFA11 URM1 SCAND1 PSMB6 RNASEK ASL POLR2L A1BG LGALS1 EIF5AL1 FTL FAU HDGF RABAC1
RPL28 IMPDH2 ARL2 SEC61A1 TOMM40 NDUFV1 GALK1 SSR4 RPL38 GSDMD TIMP1 ZNHIT1 LAMTOR1 TNNI3 MTLN TBCB PHPT1 S100A6 MICOS13 AP2S1 MRPL30

Decreased expression (29):
ZNF740 PTMA ZNF346 SF1 EIF3B EEF1A1 CCNI SRSF2 JPT2 AMFR RRM2 EIF1 CCN2 RPL4 ENAH CLPTM1L ZCCHC3 NOL10 HUWE1 IRAK1 AHCY PRPSAP1 EIF4B IGSF9 HNRNPF
CHSY1 RPS8 UBE2E3 HS6ST1
